BRD-K03063480_PF-477736_HA1E_24_h_1.11_um
Homo sapiens, Harmonizome dataset LINCS L1000 CMAP Signatures of Differentially Expressed Genes for Small Molecules

Set type: small molecule perturbation
Association: gene-small molecule associations by differential expression of gene following small molecule perturbation
Measurement: gene expression by L1000 assay

Increased expression (53):
- 1060P11.3
- ATF3 (activating transcription factor 3)
- BTG2 (BTG anti-proliferation factor 2)
- BTG3 (BTG anti-proliferation factor 3)
- CADM1 (cell adhesion molecule 1)
- CCL4 (C-C motif chemokine ligand 4)
- CD44 (CD44 molecule (IN blood group))
- CDKN1A (cyclin dependent kinase inhibitor 1A)
- CEBPB (CCAAT enhancer binding protein beta)
- CHAC1 (ChaC glutathione specific gamma-glutamylcyclotransferase 1)
- CHI3L1 (chitinase 3 like 1)
- CLIC4 (CLIC family member 4)
- COL4A5 (collagen type IV alpha 5 chain)
- CX3CR1 (C-X3-C motif chemokine receptor 1)
- CXADR (CXADR cell adhesion molecule)
- CXCL2 (C-X-C motif chemokine ligand 2)
- CYB561 (cytochrome b561)
- DDB2 (damage specific DNA binding protein 2)
- DNAJB1 (DnaJ heat shock protein family (Hsp40) member B1)
- DUSP2 (dual specificity phosphatase 2)
- DYRK3 (dual specificity tyrosine phosphorylation regulated kinase 3)
- EGR1 (early growth response 1)
- FDXR (ferredoxin reductase)
- GADD45A (growth arrest and DNA damage inducible alpha)
- GPR37 (G protein-coupled receptor 37)
- H2AC6 (H2A clustered histone 6)
- H2BC12 (H2B clustered histone 12)
- H2BC5 (H2B clustered histone 5)
- HES1 (hes family bHLH transcription factor 1)
- HLA-C (major histocompatibility complex, class I, C)
- HSPA6 (heat shock protein family A (Hsp70) member 6)
- ICAM1 (intercellular adhesion molecule 1)
- ID1 (inhibitor of DNA binding 1)
- IER5 (immediate early response 5)
- IFI27 (interferon alpha inducible protein 27)
- IFI6 (interferon alpha inducible protein 6)
- KRT17 (keratin 17)
- KRT23 (keratin 23)
- PEG3 (paternally expressed 3)
- PMAIP1 (phorbol-12-myristate-13-acetate-induced protein 1)
- PRNP (prion protein (Kanno blood group))
- RELB (RELB proto-oncogene, NF-kB subunit)
- SESN1 (sestrin 1)
- SLPI (secretory leukocyte peptidase inhibitor)
- SOX9 (SRY-box transcription factor 9)
- TAP1 (transporter 1, ATP binding cassette subfamily B member)
- TIGAR (TP53 induced glycolysis regulatory phosphatase)
- TIMP1 (TIMP metallopeptidase inhibitor 1)
- TMT1A (thiol methyltransferase 1A)
- TOB1 (transducer of ERBB2, 1)
- TRIM22 (tripartite motif containing 22)
- WARS1 (tryptophanyl-tRNA synthetase 1)
- ZMAT3 (zinc finger matrin-type 3)

Decreased expression (51):
ADAM10 ADM AKAP12 ALDH1A1 BNIP3 CALR CD24 CEACAM5 CNN3 COL1A2 COL5A2 DEFB1 ENO1 EPHA3 EPHB2 FAM171A1 FZD7 GOLM1 IGHD IMPA2 IRS2 LBH LIMS1 LOX LXN
MAL MALL MGP MUC4 NEDD9 NME4 NR2F2 NRN1 PAX8 PDGFRA PI3 PKM POLE2 PRSS23 PTGIS RHCG S100A7 SEMA3C SLC3A1 SPON1 TBC1D4 TBL1XR1 TGM2 TKT UCHL1
VCAN
